# BRD-K38003476_-666_A375_6.0_h_10.0_um

Organism: Homo sapiens
Source: Harmonizome dataset LINCS L1000 CMAP Signatures of Differentially Expressed Genes for Small Molecules
Set type: small molecule perturbation
Association: gene-small molecule associations by differential expression of gene following small molecule perturbation
Measurement: gene expression by L1000 assay

Increased expression (8):
1060P11.3, CDKN1C, CKS2, CYBA, DDIT4, LCN2, PROM1, TCN1

Decreased expression (8):
- EXT1 (exostosin glycosyltransferase 1)
- ALDH1A1 (aldehyde dehydrogenase 1 family member A1)
- CHAC1 (ChaC glutathione specific gamma-glutamylcyclotransferase 1)
- GPNMB (glycoprotein nmb)
- DIPK1A (divergent protein kinase domain 1A)
- DPT (dermatopontin)
- BGN (biglycan)
- JCHAIN (joining chain of multimeric IgA and IgM)
